Organism: Mus musculus
Source: Enrichr library RNAseq Automatic GEO Signatures Mouse
Set type: genes differentially expressed between conditions of a GEO RNA-seq study

Up-regulated or higher (250):
Abcc1, Abcc5, Abl2, Ablim2, Adamts1, Ago2, Agpat1, Ahdc1, Ahr, Ankrd50, Anxa6, Apbb1ip, Apbb2, App, Arf6, Arhgap10, Asb1, Atf6, Atn1, Atp10d, Atxn2, Atxn2l, Atxn7l1, B3gnt3, B4galt3,
Bahd1, Basp1, Baz2b, Bcl2l13, Bcorl1, Best1, Bicra, Bmp2k, Brat1, Brd4, Bri3bp, Cacnb1, Cacnb3, Camta2, Ccn2, Ccnt1, Ccser2, Cd24a, Cdr2, Chd2, Cic, Ckap4, Cmip, Col18a1, Col5a1,
Cramp1, Crtc2, Crtc3, Cry2, Crybg2, Cs, Csnk1g1, Csrnp2, Cxxc1, Cyb5r3, Cyfip2, D6Ertd527e, Dach1, Dclre1b, Dennd4a, Diaph1, Dnaaf9, Dnm2, Dop1b, Dusp8, Dvl1, Dync2h1, Egfr, Ell, Emilin2,
Eno2, Ero1a, Evi5l, Fam131a, Fam171a2, Fbxo28, Fbxo38, Fbxo42, Foxk1, Frmd6, Fxr2, Gab2, Gatad1, Git1, Gm2308, Gm3671, Gm4217, Gna13, Gnai2, Gnl1, Golga2, Golga4, Gpi-ps, Gpi1, Grina,
Gripap1, Gse1, Gsk3b, Hic2, Hipk1, Hipk2, Hmgxb3, Hspa4l, Icmt, Inppl1, Kctd17, Kdm6b, Kif3c, Klhl25, Lamc1, Lasp1, Lcor, Lpin2, Lrrc42, Lyst, Map4k4, Marchf9, Mast2, Mboat7, Med23,
Men1, Mex3d, Mgat4b, Micall1, Midn, Mrpl45, mt-Co1, Mta3, Myo1c, Nacc1, Nectin2, Nf1, Nfat5, Nfe2l1, Niban2, Nlgn2, Nol4l, Notch4, Npepps, Numb, Nyap1, Otud3, P4ha2, Parvb, Patl1,
Pcgf2, Pcnx1, Pde1b, Pdlim7, Peds1, Per1, Pgm2, Phactr4, Phc1, Phf13, Pias4, Pik3cb, Plbd2, Plekhm3, Plekhn1, Plod2, Pou6f1, Ppard, Ppp1r13l, Ppp2r5e, Prdm10, Prokr1, Prpf38b, Prpf40b, Prrt1,
Ptch1, Ptprn, R3hdm1, Rad54l2, Rapgef1, Rara, Rbm47, Rbms2, Runx1, Runx3, Rusc2, Sbno1, Scaf1, Sec24a, Selplg, Setd5, Sfr1, Sgms2, Sik3, Slain2, Slc20a1, Slc39a4, Slc44a2, Slc45a3, Slco4a1,
Slx4, Smad7, Sntb2, Spag1, Spred3, Ss18l1, Stam, Stom, Stxbp1, Tal2, Tbc1d10b, Tent4b, Ticam1, Tmem170, Tmem259, Tmem63a, Tmem63b, Traf3, Traf6, Trak1, Trappc10, Trim3, Tubb2b, Tubb5, Tulp3,
Ubap1, Usp22, Usp4, Uvrag, Wipf2, Xpo6, Zbtb43, Zbtb7b, Zc3h10, Zc3h14, Zc3h3, Zdhhc18, Zfp143, Zfp287, Zfp335, Zfp503, Zfp592, Zfp609, Zfp628, Zfp703, Zfp91, Zfpm1, Zmiz2, Zswim1, Zswim4

Down-regulated or lower (250):
Tfam, Ferry3, Rnase6, Hspa14, Gatd3a, Dcaf17, Aldh7a1, Skic8, Faap24, Dync2i2, Smim19, Adat1, Enox2, Gdf3, Psmg4, Clcn4, Hemk1, Mccc2, Rnf168, Commd9, Psmg3, Mettl2, Glmn, Mrpl36, Eif5a2,
Smarcad1, Marchf8, Fam174c, Trub1, TAZ, Dennd2d, Tsacc, Med30, Tfrc, Elp4, Agk, Gtf3a, Pex2, Smim10l1, Triqk, Zfp433, Nop10, Atpsckmt, Abcb10, Lair1, Mtap, Mlh1, Acat1, Recql, Ppil2,
Gm14419, Prmt3, Tmem17, Ddrgk1, Mettl25, Ptpa, Crls1, Tomm5, C1qtnf12, Gpx7, Pyroxd1, Rbks, Mlycd, Tmem87a, Gnb1l, Rnf8, FUT10, Mrps17, Yeats4, Pccb, Rpp14, P2ry14, Fgd2, Xlr3b, Ap4s1,
Tbxas1, Cacna1f, R3hcc1, Crppa, Zfp943, Fastkd2, Gsto1, Nudcd2, Sec22a, Uri1, Rars2, Tmco1, Oxsm, Wars2, Wdr41, Gatb, Endov, Meaf6, Rwdd2b, Pdrg1, Parp2, Mcrs1, Rnf170, Borcs7, Polr2f,
Tmem97, Cd48, Prpsap2, Mpdu1, Commd7, Armc6, Nudt19, Gphr, Zfp975, Ngly1, Pex12, Ptrhd1, Hdac10, Macrod2, Sla, Izumo4, Apip, Rrp15, Pecr, AU019823, Zfp105, Uba2, C330018D20Rik, Itgb3bp, Mcrip1,
Pdf, Xlr4a, Erg28, Sft2d1, Wdr12, Mrps6, Tsen15, Hddc2, Slc22a15, Mrpl50, Lancl1, Aatf, Dtymk, Accs, Cryl1, Bloc1s5, Selenof, Lsm6, Toe1, Wdr73, Cops7a, Trim68, Ggact, Slc25a26, Coa8,
Dph1, Eef1akmt1, Thoc7, Pold2, Pole3, Pex7, Pts, Cirbp, Mrps35, Ppil1, Lyrm2, Cibar1, Nat10, Trappc13, Zmat1, Snapc5, Gpn3, Fsaf1, Dnajc19, Kank3, Fig4, Zbtb8os, Lyzl4, Camk1, Cars2,
Jtb, Msrb2, Cdc23, Pepd, Syp, Senp8, Prmt7, Zfp90, Pus7, Slc35f5, Zfp963, Aasdhppt, Nagk, Slc22a5, Osgep, Ankra2, Fbxl2, Hemk2, Gpn1, Nme3, Nudt21, Ppa2, Psmg2, Ndufs1, Lipo3,
Dusp12, Steep1, Pus7l, Trmt6, Tfb1m, Pnrc2, Evi2a, Tmem69, Mmachc, Ctla2b, Zfp706, Exosc5, Prps1l3, Dtd1, Atpaf1, Tasp1, Ugt1a7c, Ada, Cyp20a1, Zfp125, Dgcr8, Bank1, Fh1, Qdpr, Lrrc57,
Polr3h, Elp3, Ino80c, Gins4, Nudt5, AU041133, Mrps26, Dctd, Poglut3, Oat, Bloc1s1, Ash2l, Btf3l4, Decr1, Stx17, Ctso, Ing5, Tsr2, Tmem42, Arfrp1, Glud1, Timm10, Nme4, Stard3nl, Zfp867

Gene set: Metabolic Regulation Histone Lactylation GSE115354 1
Study: GSE115354
